mebeverine-1576
Homo sapiens, Harmonizome dataset CMAP Signatures of Differentially Expressed Genes for Small Molecules

Set type: small molecule perturbation
Association: gene-small molecule associations by differential expression of gene following small molecule perturbation
Measurement: gene expression by microarray

Increased expression (97):
- RECQL4 (RecQ like helicase 4)
- FYB1 (FYN binding protein 1)
- FAM13A (family with sequence similarity 13 member A)
- N4BP1 (NEDD4 binding protein 1)
- GSK3A (glycogen synthase kinase 3 alpha)
- HCAR3 (hydroxycarboxylic acid receptor 3)
- CEP152 (centrosomal protein 152)
- CKMT2 (creatine kinase, mitochondrial 2)
- ALPK1 (alpha kinase 1)
- ANKRD46 (ankyrin repeat domain 46)
- SLC9A8 (solute carrier family 9 member A8)
- GATB (glutamyl-tRNA amidotransferase subunit B)
- MAP4 (microtubule associated protein 4)
- TUBB3 (tubulin beta 3 class III)
- GRK6 (G protein-coupled receptor kinase 6)
- USF2 (upstream transcription factor 2, c-fos interacting)
- TM2D1 (TM2 domain containing 1)
- NXPH3 (neurexophilin 3)
- NBN (nibrin)
- TPT1 (tumor protein, translationally-controlled 1)
- SLC4A2 (solute carrier family 4 member 2)
- ZNF124 (zinc finger protein 124)
- MYL10 (myosin light chain 10)
- RNGTT (RNA guanylyltransferase and 5'-phosphatase)
- GIMAP5 (GTPase, IMAP family member 5)
- SAT1 (spermidine/spermine N1-acetyltransferase 1)
- LMAN2L (lectin, mannose binding 2 like)
- GCKR (glucokinase regulator)
- SOCS2 (suppressor of cytokine signaling 2)
- CEP70 (centrosomal protein 70)
- HTR4 (5-hydroxytryptamine receptor 4)
- PCSK7 (proprotein convertase subtilisin/kexin type 7)
- GPSM3 (G protein signaling modulator 3)
- AFG2B (AAA ATPase AFG2B)
- FSCN1 (fascin actin-bundling protein 1)
- SPN (sialophorin)
- ELAC2 (elaC ribonuclease Z 2)
- FSCN3 (fascin actin-bundling protein 3)
- ZNF408 (zinc finger protein 408)
- SLC6A8 (solute carrier family 6 member 8)
- ACP6 (acid phosphatase 6, lysophosphatidic)
- TERF1 (telomeric repeat binding factor 1)
- PTMA (prothymosin alpha)
- ACVRL1 (activin A receptor like type 1)
- GSS (glutathione synthetase)
- PKD1 (polycystin 1, transient receptor potential channel interacting)
- BAD (BCL2 associated agonist of cell death)
- CIITA (class II major histocompatibility complex transactivator)
- HGF (hepatocyte growth factor)
- ZSWIM8 (zinc finger SWIM-type containing 8)
- FOLR1 (folate receptor alpha)
- TMEM127 (transmembrane protein 127)
- DEAF1 (DEAF1 transcription factor)
- ZMYM2 (zinc finger MYM-type containing 2)
- PELI2 (pellino E3 ubiquitin protein ligase family member 2)
- FKBP1A (FKBP prolyl isomerase 1A)
- PLCD1 (phospholipase C delta 1)
- ELK1 (ETS transcription factor ELK1)
- AGRP (agouti related neuropeptide)
- DYNC1LI1 (dynein cytoplasmic 1 light intermediate chain 1)
- CYB561 (cytochrome b561)
- HOXA10 (homeobox A10)
- LILRB1 (leukocyte immunoglobulin like receptor B1)
- ETV5 (ETS variant transcription factor 5)
- KCNH2 (potassium voltage-gated channel subfamily H member 2)
- TRAIP (TRAF interacting protein)
- AKAP8L (A-kinase anchoring protein 8 like)
- SKAP1 (src kinase associated phosphoprotein 1)
- KPNB1 (karyopherin subunit beta 1)
- KIFC1 (kinesin family member C1)
- TRPM2 (transient receptor potential cation channel subfamily M member 2)
- RNASE3 (ribonuclease A family member 3)
- CCPG1 (cell cycle progression 1)
- ANKRD12 (ankyrin repeat domain 12)
- SON (SON DNA and RNA binding protein)
- IGFBP7 (insulin like growth factor binding protein 7)
- WDR48 (WD repeat domain 48)
- ZNF574 (zinc finger protein 574)
- RBM3 (RNA binding motif protein 3)
- AXIN1 (axin 1)
- CTRL (chymotrypsin like)
- PIGV (phosphatidylinositol glycan anchor biosynthesis class V)
- BLTP1 (bridge-like lipid transfer protein family member 1)
- SH3GL1 (SH3 domain containing GRB2 like 1, endophilin A2)
- ZNF280D (zinc finger protein 280D)
- NR2F2 (nuclear receptor subfamily 2 group F member 2)
- NDRG2 (NDRG family member 2)
- POLD4 (DNA polymerase delta 4, accessory subunit)
- TBC1D22A (TBC1 domain family member 22A)
- UBQLN4 (ubiquilin 4)
- ERC1 (ELKS/RAB6-interacting/CAST family member 1)
- DUSP2 (dual specificity phosphatase 2)
- SEPHS1 (selenophosphate synthetase 1)
- TLCD3A (TLC domain containing 3A)
- IL1RAP (interleukin 1 receptor accessory protein)
- PRKAG2 (protein kinase AMP-activated non-catalytic subunit gamma 2)
- UBE2L3 (ubiquitin conjugating enzyme E2 L3)

Decreased expression (100):
PITPNM1, CD82, GBA1LP, ERAL1, CIDEC, TSLIG2, SMG8, DHDDS, SLC35H1, CIRSR, PAQR3, MID1IP1, ADAM23, UGGT1, TRIM45, PNRC1, INO80D, AGO2, MYL12B, MX2, STRA13, SLC7A7, SUPT5H, MYO9A, TTBK2,
ABHD11, ZNF211, RPL23AP32, ARAP3, LYPLA2P1, DRD5, TIPIN, POTEKP, MNS1, MAP1S, ASAP1-IT1, PADI1, MINDY3, YIPF1, KIAA0894, THUMPD2, RIC8A, DPF2, ABCF3, KCTD15, MFHAS1, TRIM5, PSMC6, USP6, C1GALT1,
DNAJA4, SLC9A1, FERRY3, DDX50, MEAF6, RBM47, TAC3, STEAP3, CHST2, THOP1, CD248, RPRD2, MLLT11, NR1D2, ASAP1, MNAT1, SLC6A13, KPNA4, NMB, BRPF1, RNPEPL1, C5orf22, ACTMAP, PCDHGB5, GOLGA3,
NACA4P, NCOA4, SNAPC1, TMEM11, PUDP, CER1, RCL1, ZBTB39, MTG1, CRYL1, NPIPB15, SFXN1, FAM50B, ZNF197, GMIP, KDM5C, PHLDA2, NUCB2, ACTR8, APH1B, ZNF212, PARPBP, INPP5E, NSUN3, CAMTA2
